Screen: Cell-essential genes and growth restrictive genes in T-47D
Species: Homo sapiens
Database: BioGRID ORCS
Description: The authors screened breast cancer cell lines in the presence and absence of estrogen to look for genes whose loss could confer growth in the absence of estrogen and genes whose loss affects cell viability.
Cells: T-47D (Breast Cancer Cell Line)
Setup: Timecourse, 4 Weeks
Phenotype: cell proliferation
Library: GECKO v2 (CRISPRn, knockout, Cas9)
Format: Pool, negative selection
Genes scored: 18567
Analysis: MaGeCK
Hit criterion: Score.2 (p-Value) < 0.05
Study: Xiao T (2018), PMID 29987050

Hits (811):
TRPS1, WASHC1, PHB2, GPX4, SSTR4, CAD, UFD1, RPL11, POLR2I, VPS28, DHX36, SFPQ, RPS10-NUDT3, REXO1L1P, SF3B1, RAB1B, MARS2, RBMX, WDR74, CCT4, ESR1, POLR3H, FSBP, PPIAL4F, EIF2B2,
FNDC3B, GINS3, ATP6V0C, H4C15, EIF3L, RUSC1, PCF11, U2AF2, HNRNPA1, IMPDH2, GRHL2, ADIPOR2, RPL13, MED14, SMU1, RRP9, MRPS21, WDR43, GOLGA6L10, NUTM2A, THAP1, NUP58, CAPZB, CFAP298, NIP7,
SF3B4, ACTG2, CDC45, SAE1, YKT6, CENPE, NSMCE1, ST20, GATA3, ARHGDIA, SRGAP3, PREX1, EXOC6B, SF3B5, CCAR1, METTL2B, SNX22, MBTD1, CRCP, ISCA2, LMOD2, TBCA, HSPE1, NCAPG, TAFAZZIN,
ANAPC5, HYOU1, PPP1R13B, SLC2A10, UBA3, PSTK, SRSF2, DNAJC17, PSMA6, MELTF, KMT2B, PDSS2, MED25, PDCD2, OR5M1, OFD1, SLC7A3, NSF, HAUS3, UROD, EIF1AD, KCNS2, DIMT1, NAMPT, RANGAP1,
ZNF207, CCNA2, PSMC1, TNFAIP8L2-SCNM1, LSM11, SLC27A1, SNRPD3, DDAH2, ATP5F1A, NARS2, SF1, TUBGCP6, SMARCB1, DYRK1A, DHDDS, POP5, YARS1, PTPN11, BAGE, RPL3, POLR2E, SRSF7, FARSB, YME1L1, GUK1,
UBE2M, UBL5, CDC7, PCNA, IL12RB1, ABCB7, JUP, IRX5, LETM1, AAK1, BARD1, WDR24, SMC1A, SMARCC2, GAPDH, ELP2, ATP6V1B2, RAC1, PHF12, SARS1, LAMP3, INTS6, GPR137, RPL17, NUFIP1,
TAF8, RPS4X, ZNF732, LRRC74A, MCM7, NSL1, MDN1, SKA2, FAM157A, NUDT14, TEFM, TOMM20, PPP1CB, USF2, ATP5PF, RNPS1, THAP11, HNRNPU, ELP3, NUP54, MTOR, KMT2D, VN1R1, RAB25, KLK11,
RPL13A, ZNHIT2, CHIT1, PAGE2B, BIRC5, CSPG5, RPS9, STX4, ILRUN, PRR13, HTRA4, MIB1, RBM14-RBM4, UNC50, PPP1R2, HEATR1, STIMATE-MUSTN1, FERMT2, RPS15A, SACM1L, VPS35, NPL, RPS6KA4, RBX1, ZNF132,
RPL24, ERMP1, DPY30, RPS28, CFAP46, COX17, IGIP, ARFRP1, PRELID1, GPA33, TLL2, TOMM40L, MT1F, TSNAX, WDR45, PTAR1, NDUFB10, TRIM72, SRRM2, C20orf96, EIF1AX, ZFR, FEM1B, LHX4, TMEM216,
APOO, NRF1, UMOD, TAF1B, ARHGEF18, NOL12, RPL37A, PRIMA1, RPS5, RPL30, ANAPC4, ABCC5, KLHL20, OR8K5, PHB1, PSMC2, CPSF4, TRNAU1AP, SUMO2, NFS1, RPS27, CTDSPL, BIRC8, MAP3K7CL, GRM5,
INCENP, BZW2, PSMB3, METTL1, LGALS7, TUBGCP3, ARID3A, MEN1, NAA38, DLX3, ARID5A, PSMB11, CRISP2, EIF2S3, ZNF443, ASAH1, WDR1, SPINT2, PGLYRP4, CSDE1, EIF3D, SOX21, NUDT21, ANKHD1-EIF4EBP3, SLCO2B1,
VCAN, SOSTDC1, ATG13, UMPS, QARS1, SPHK2, RPS12, YWHAH, BDP1, GOLGA6A, INTS2, ATG9A, MAT2A, SS18L2, GOLGA6L4, NAE1, TGM4, SLC25A28, STK35, PACSIN2, THBS3, NUTF2, MYC, SLC25A48, DUSP16,
FAM110B, RETREG3, TEX19, CCDC28A-AS1, CDH6, RPLP0, SLC51A, POLR2D, NAA50, MAD2L1, KIRREL3, KCNRG, DHX15, CORO1A, PLK1, LYRM9, SNRNP25, PLEC, NLE1, MIPOL1, LSM7, AFM, OR5A1, TMEM263, MRPL28,
RPL23, EFNA3, ARPC2, PLD5, HMCN1, MARCHF6, SAP130, SENP8, SSU72, PRPF38B, STYX, LIPT2, EIF2AK2, GSDMD, DLX5, DDX20, KCNC2, NAPSA, UQCRC1, MRPS12, LDLRAP1, H4C11, BCAS2, RPN2, ATP8B2,
ORC6, PCDHB6, PIERCE2, SLF2, NAA10, MX1, BCL2L1, KAT6A, 10896, LARS2, TSEN54, DARS1, CKS1B, PNKP, GOLGA6L1, HAUS4, RIOX1, FOXD4L4, STAT5A, KANSL2, SRSF3, SPC24, PPP4C, MFN2, SNUPN,
SNAPC2, DENND4A, PRPH, HORMAD2, VLDLR, ADAMTS7, TBCC, TBX20, SDHAF4, B4GALNT4, SLC25A19, NUP188, C9orf153, VPS13B, GDF7, DSN1, PPP1R15B, MLLT11, EIF2B3, RHOF, ERH, FBLIM1, HOXA5, TMEM209, RNF151,
GABPB2, CENATAC, WFDC5, GRK2, RNH1, RFC5, TMEM250, FAM76B, OR8D1, AKT1, OR8I2, RBBP8NL, RPAIN, NELFB, CIAO1, SCARA3, NARS1, RPS17, MRGBP, LRRC8A, TUBGCP5, SYNGAP1, PTPN23, TMEM132D, RTF1,
CDC25B, INO80E, PFAS, MGARP, H1-8, RPL28, CCT8, PPEF2, RNF144B, SETD1A, RMP64, VTN, XDH, SMIM5, FDXACB1, ALG14, HOXC12, RPS24, TUFM, FRA10AC1, PITX1-AS1, SPDEF, ZBTB7B, KLHL26, PAK1IP1,
RPP38, SALL2, TMEM252, GPRIN1, POGK, SRI, SLC2A4RG, FAM193B, ASB2, APBB1IP, AKR1C3, TPD52L3, SCAF11, GMEB1, DNAJC15, PCMTD1, ARF6, OLA1, LIAT1, LLGL1, FRMD4B, DOK2, TGFB3, H1-3, GGT7,
PRAMEF4, FOXI2, IFT74, ACADL, TMBIM4, GEMIN6, ZNF589, AIMP1, KCNT2, KIF2A, RFX7, B3GNT7, GLIS3, MEDAG, TUBA3E, UBE2F, RYR3, PRXL2A, DNAAF8, SPATA2, SEC14L3, DEFB103B, SHB, SLCO1B7, DMD,
RDH11, OR2AG1, DDX53, LHFPL4, GRIN3B, ZDHHC14, KCNK18, GAP43, TNFRSF18, DMRT1, ATOX1, INAFM1, LYPD6, PPP2R3B_X, GRIN2B, TCF7L2, CLVS1, FSTL3, ADGRB2, DEFB104B, BICRA, PARP14, NBN, CD93, MGME1,
VPS16, PCSK1N, PGK1, RPRD1B, SURF6, SPPL2A, ZNF280C, LCE3C, MIA, ABRACL, CASQ2, USP28, HSPB9, ROBO4, CNIH1, HOXC13, CENPA, LINC03122, RAD51D, UGT2B4, AJUBA, HPS4, RRM2, MBNL3, PLXNB2,
MAP4K1, KIF7, IFI27L1, STAP1, OR7E85BP, NUDT22, LGR4, CXorf58, TRMT9B, ZDHHC23, SERPINA3, CAAP1, GPR31, ASPH, KIF26A, CDH8, LEPR, SPRR2G, ARHGAP12, TIMM22, MAOA, GORAB, SLCO6A1, SAA2, OR52E4,
ADI1, CASP8, B3GAT2, OR56A1, CUL5, MAGEL2, CRYBB1, COX7B2, DYNLT4, APOL4, BASP1, HHIP, CELF1, MTRNR2L10, DPP9-AS1, LCE3D, TTC9, PTK6, IFNA10, GRAMD1C, H2BC8, TMC8, NIN, CABP1, CPAMD8,
SLC35A3, ITGB3BP, PIP5K1C, TEX9, KMT2C, G6PC1, MAN1A1, STX17, MUSTN1, TMEM67, PEPD, TXNDC8, CYP3A4, INSL6, ERMN, BMF, NEK5, SERGEF, ACOT9, COA6, APP, TAL1, PRB4, MSR1, TATDN1,
ATP6V1A, IRAK1BP1, LELP1, MCIDAS, CCDC137, RAB5C, DAAM1, SIK2, KEAP1, C9orf57, TNP1, ABHD6, AMPD2, NT5C3A, ADAM33, C9orf163, HEATR6, UBR3, APRG1, MYO18A, MYO3B, CAB39, TNFSF10, DGAT1, RMI2,
LATS1, CHKB, TRIM6-TRIM34, KRTAP21-2, PTK2B, CIAO2A, LRRC26, ATP1B4, MS4A1, SAV1, S100G, OR5K4, BCL2L10, DOCK1, PLEKHG7, SLK, GLS, IFNL4, SLC6A6, FAM241A, NRBF2, SELENOK, CUTC, ARIH2, FGF5,
SPINK14, TICAM2, ANTXR2, STATH, CALB2, HES7, FBXW11, LRIT3, CMSS1, TYSND1, C15orf40, IQGAP2, OPA1, USP46, TMEM273, ZKSCAN8, SHF, BBX, SLC3A1, LMAN1, LIN9, SPATA31A6, SMIM8, KIAA0319L, MFAP3,
RAP1B, FAM169A, KCNK5, IL12RB2, WFDC13, PRR19, CLCA4, MKI67, POLR3F, GRAMD2A, IL37, TMEM82, HNRNPA3, IFNL3, PLPP6, CRYZL1, ZNF460, STARD6, RGS20, CLEC4F, KRTAP19-7, SFTPA1, CERKL, NUDT16, JAG2,
PXDNL, LINC02877, RPS6KB1, WDSUB1, OXNAD1, ARID1B, GALR1, FLYWCH1, SRPX, H1-2, SLC9C2, SMC1B, CYP2J2, CC2D2A, ENDOD1, PLEKHA1, RXRB, DISC1, REEP2, WAS, TUB, HMX1, CHST9, BZW1, DOCK10,
RNF8, SPOCK2, USP10, SORBS2, RIMKLB, HYCC1, ZNF202, SLC25A13, DGKG, DEFB4B, FLCN, LGALS9C, PRKCA, IKZF2, TMEM170B, ZSCAN20, ZDHHC20, DBI, ATP6V0E1, TMEM161B, GPR82, DGKA, ZNF552, LSP1, CNGB1,
TAOK1, SERF1B, CDK13, CDC42, SPRED2, IFNL1, LMLN, SMIM48, LRRC7, GABARAP, EMX2, SUZ12, NKD1, PRSS55, MOB3C, DPP9, MED15, RILPL2, ADGRV1, CDKN1B, RALGAPA1, NF1, ODF4, MED12, RBM47,
USP9X, LATS2, TSC1, RALGAPB, PTEN, AMOTL2, ZNF517, TSC2, LGALS3, CSK, NF2
